Organism: Rattus norvegicus
Source: Enrichr library DrugMatrix
Set type: genes differentially expressed in rat or human cells and tissues after a compound
Resource: https://ntp.niehs.nih.gov/drugmatrix/

Up-regulated or higher (320):
Abhd14b, Acaa1b, Acaa2, Acad8, Acadl, Acads, Acat1, Acox2, Acsl4, Acsm2, Adss2, Adtrp, Agxt2, Ak3, Akr7a3, Apcs, Apoa5, Apoc1, Apoe, Asns, Atp2b1, Atp5mc3, Atp5pb, Atp5po, Atp6v1c1,
Bcas2, Bola1, Bri3, Bsg, Btf3, Bzw1, C13h1orf115, C1h11orf58, C5h1orf50, C9, Canx, Ccdc47, Ccdc86, Ccs, Cd302, Cdc42, Cdc50a, Cdkn1a, Cdv3l1, Cela1, Cept1, Cfi, Ciapin1, Cideb, Clu,
Cmbl, Cmc1, Cnppd1, Col18a1, Cops9, Copz1, Cox19, Cox7a2l, Cp, Cpne3, Cpt1a, Creg1, Csde1, Cstb, Ctsh, Ctsl, Cyb5a, Cyp2a2, Cyp2c6, Cyp2e1, Dctpp1, Ddx6, Decr1, Dhrs1, Dnajb9,
Dpys, Dram2, Dsp, Echs1, Egfr, Ei24, Eif2s1, Eif2s2, Eif3g, Eif4a1, Eif4ebp1, Emc3, Enpp2, Ephx1, Erlin1, Etf1, F5, Fabp7, Fam111a, Fam98a, Fcgrt, Fkbp11, Fmo1, Fmo5, Ftcd,
Fth1, Furin, Gars1, Gk, Glyatl2, Golga7, Grpel1, Gsta2, Gstm1, Gsta3, Gstt3, Guk1, Hacl1, Hao2, Herpud1, HIST1H4B, Hp, Hprt1, Hsd17b2, HSD3B, Hsd3b7, Iars1, Il6st, Imp3, Insig2, Ipo7,
Isyna1, Itih3, Itih4, Itpa, Ivns1abp, Jade1, Jagn1, Kdelr1, Klf9, Pnp, Klkb1, Lamp1, Lamp2, Lamtor2, Lars1, Lcat, Lgals3bp, Lman1, Lmbrd1, LOC100912041, LOC679725, Marchf6, Mat1a, Mat2b, Mdfic,
Mgmt, Minpp1, Mrfap1, Mrpl17, Mrpl28, Mrpl43, Mrpl9, Mrps11, Mrps12, Mrps24, Msl2, Mtarc1, Mtarc2, Mtch2, Mterf4, Myadm, Naxe, Ndufa10l1, Ndufa5, Ndufb11, Ndufs7, Nedd4, Nedd8, Cbfb, Nit1,
Nob1, Npc2, Npm1, Nr1i2, Nrbp2, Nsun2, Nudt21, Nudt4, Nupr1, Olig1, Orm1, Osbpl9, Parl, Pccb, Pck1, Pcp4l1, Pdcd6ip, Pdia3, Pdia5, Pdpk1, Pemt, Pfkfb1, Pgap2, Pgcka1, Pgrmc1,
Phlda3, Plau, Plekhb1, Plekhf2, Plpp3, Plrg1, Pmpca, Pnpla2, Polg2, Polr2i, Ppp1ca, Ppp2r1b, Ppp2r5e, Prdx4, Psma4, Psma6, Psmb10, Psmb9, Psmc1, Psmd3, Psmd4, Psmd6, Psme1, Psme2, Pttg1ip,
Puf60, Pum3, Rab11a, Rab29, Rarres2, Rcl1, RGD1563521, RGD1564906, Rnf10, Rnf128, Rnls, Rpl10a, Rpl18, Rpl23, Rpl6, Rpp14, Rps10, Rps20, Rps3a, Rps6, Rraga, Sar1b, Sdf2l1, Sds, Sec11a,
Selenof, Selenop, Serp1, Serpina10, Serpina3n, Serping1, Slc10a1, Slc22a18, Slc25a20, Slc25a33, Slc27a2, Slc37a4, Slc38a3, Slc3a2, Slc40a1, Smim14, Snx5, Spcs3, Spp2, Srm, Srsf11, St3gal6, Stap2, Stat3, Stmp1,
Stt3b, SULT1C1, Sult1e1, Swi5, Tcp1, Timcc, Timm23, Tmed10, Tmed7, Tmem176a, Tmem205, Tmem256, Tmt1a, Tor1a, Tpp1, Trim28, Tspan12, Ttc1, Txn1, Ube2b, Ube2z, Ubl3, Ubl4a, Ugdh, UGT1A6,
Ugt2b15, Unc50, Upb1, Urod, Use1, Uso1, Usp18, Usp5, Utp3, Vnn1, Vps25, Vps29, Wdr12, Wfdc2, Xirp1, Xylb, Yipf1, Yipf5, Yrdc

Down-regulated or lower (280):
Rpl29, Rab5if, Oaf, Ctdsp1, Esd, Slpi, Azgp1, Os9, Zfp36l1, Nlgn2, Ndufb8, Rnase4, Cyp2c22, Atp5f1a, Nr1h4, Pklr, Aadac, Fads2, Alb, Serpind1, Etfb, Smpd1, Araf, Rai14, Csad,
Map2k5, Dpyd, Kmt2b, Kcna2, Tpsb2, Ldha, Ran, Hebp1, Auh, Nrep, Pmvk, Acsl3, Cth, Inhbe, Cbs, Sparc, Hmgcs1, Pgrmc2, Arap1, Icam1, Hal, Ebpl, Pcbp1, Pts, Ibsp,
RGD1565157, Nptxr, Clpx, Ehd1, Manf, Ebp, Atp5f1c, Gclc, Psmb4, Hspb3, Dynlt3, Rbm10, Cxcl12, Spon2, Pxmp2, Stac3, Sert1, G0s2, Dapk1, Dusp2, P4hb, Ugp2, Pdcd2, Perp, Pdia4,
Depp1, Id2, Prdx1, Sephs2, Enpp3, Lypla1, Popdc2, Maob, Tsen34, Rpsa, Serpina3m, Msmo1, Mvk, Phb2, Dnajc3, Rps17, Katnbl1, Tm9sf2, Hnrnpm, Fasn, Fetub, Prpsap2, Hspe1, Echdc1, Khk,
Tmem150a, Akr1a1, Hsd17b12, Comt, Gadd45a, Ldhal1, Sult1a1, Acly, Atf3, Pnrc1, Gjb1, Cyp3a23-3a1, Ctsc, Retsat, Ldhd, Faap24, Me1, Capn15, Baat, Bkgd, Isca2, Ttn, Ece1, Tmem97, Fbp1,
Kank1, Msrb1, Akr1d1, C3, Cpb2, Hsd17b6, Fam120a, Cox7b, Lhpp, Ndufb7, Fbxw5, Tnf, Nsdhl, Cox5a, Ephx2, Slc19a2, Eef1b2, Sod1, Acss2, Tfrc, RT1-Da, Gckr, C1qa, Lipc, Jun,
Acsl1, Abcc6, Asic3, Rbp1, Mrps5, Amacr, Cpeb4, Sigmar1, Atp5mc1, LOC120101643, Ndufv2, Adora3, Zc3h15-ps3, Osgin1, Vegfa, Mag, Btg2, Pgap6, Dgat2, Vkorc1, Prph, Rps15, Slc39a4, Tgm2, Ghdc,
Mif, Akr1c14, Mgst1, Tat, Avpr1a, Aldh6a1, Tacr1, Serpina3c, CES5, Ltbp4, Pon1, Rpl12, Fabp1, Timm8a1, G6pc1, Ces1c, Mrps35, Smad5, Gldc, Hmga2, Serf2, Rnf130, Tpt1, Creld2, Sc5d,
Gbe1, Steap3, Cyp2c11, Glul, Eci3, Cpn1, Abcb11, Suclg1, Prelid1, Ang, Pabir1, Zfp36, Snx3, Hspa8, Sult2a1, Tsc22d1, Adra2b, Cyp1a2, Mgat4b, Cyp4f6, Acta2, Hspa5, Nfe2l2, Ndufa3, Vmp1,
Rtcb, Mvd, Sypl1, Cd74, Tmem254, Fdft1, Mdh2, Aadat, Rps19, Fads1, Sumo3, Rrp7a, Rida, Ndel1, Uqcrh, Vps51, Cdo1, Wdr83os, Dmgdh, Adh1c, Rdh7, Gck, Anpep, Gnmt, Cyp3a18,
Csrp1, Arhgef19, Pgk1, Cisd1, Ppp4r3a, Nr1h3, Echdc2, Ppp1r3c, Mrpl15, Asgr2, Cd63, Clta, Cycs, Tst, Samm50, Cops6, Chpt1, Glod5, Pigr, Srd5a1, Tagln2, Fgb, Pecr, Ninj1, Gc,
Mpc1, Sdhb, Abtb2, Hrg, Rpl39

Gene set: Carmustine-4 mg/kg in Corn Oil-Rat-Liver-3d
